CPC013 SKB 24H-s1249-10.0
Homo sapiens, Enrichr library LINCS L1000 Chem Pert

Set type: genes differentially expressed after treatment with a drug or compound
Resource: https://clue.io/

Up-regulated or higher (142):
- AAK1 (AP2 associated kinase 1)
- ABCA5 (ATP binding cassette subfamily A member 5)
- ABCA6 (ATP binding cassette subfamily A member 6)
- ABCE1 (ATP binding cassette subfamily E member 1)
- ABCF1 (ATP binding cassette subfamily F member 1)
- ABCF3 (ATP binding cassette subfamily F member 3)
- ACRV1 (acrosomal vesicle protein 1)
- ACTL7A (actin like 7A)
- ADAMTS8 (ADAM metallopeptidase with thrombospondin type 1 motif 8)
- ADRA1A (adrenoceptor alpha 1A)
- AGER (advanced glycosylation end-product specific receptor)
- AHNAK (AHNAK nucleoprotein)
- AKAP8L (A-kinase anchoring protein 8 like)
- AKR1B1 (aldo-keto reductase family 1 member B)
- AMDHD2 (amidohydrolase domain containing 2)
- ANXA2P3 (annexin A2 pseudogene 3)
- APBB2 (amyloid beta precursor protein binding family B member 2)
- APC2 (APC regulator of Wnt signaling pathway 2)
- APMAP (adipocyte plasma membrane associated protein)
- APOA1 (apolipoprotein A1)
- APOE (apolipoprotein E)
- ARHGAP19 (Rho GTPase activating protein 19)
- ARHGAP28 (Rho GTPase activating protein 28)
- ARHGAP35 (Rho GTPase activating protein 35)
- ASB4 (ankyrin repeat and SOCS box containing 4)
- ATP11A (ATPase phospholipid transporting 11A)
- ATP2A3 (ATPase sarcoplasmic/endoplasmic reticulum Ca2+ transporting 3)
- ATP5F1D (ATP synthase F1 subunit delta)
- ATP6V0E1 (ATPase H+ transporting V0 subunit e1)
- ATRX (ATRX chromatin remodeler)
- ATXN10 (ataxin 10)
- BATF (basic leucine zipper ATF-like transcription factor)
- BBX (BBX high mobility group box domain containing)
- BICD2 (BICD cargo adaptor 2)
- BIRC3 (baculoviral IAP repeat containing 3)
- BLTP1 (bridge-like lipid transfer protein family member 1)
- BTD (biotinidase)
- BTN2A2 (butyrophilin subfamily 2 member A2)
- C6orf62 (chromosome 6 open reading frame 62)
- CACNA1I (calcium voltage-gated channel subunit alpha1 I)
- CASQ2 (calsequestrin 2)
- CBLB (Cbl proto-oncogene B)
- CCNC (cyclin C)
- CCND2 (cyclin D2)
- CCR1 (C-C motif chemokine receptor 1)
- CD46 (CD46 molecule)
- CD93 (CD93 molecule)
- CDK10 (cyclin dependent kinase 10)
- CEP290 (centrosomal protein 290)
- CILP (cartilage intermediate layer protein)
- CMAS (cytidine monophosphate N-acetylneuraminic acid synthetase)
- CRISP3 (cysteine rich secretory protein 3)
- CRK (CRK proto-oncogene, adaptor protein)
- CTNNA1 (catenin alpha 1)
- CTRB2 (chymotrypsinogen B2)
- CXXC1 (CXXC finger protein 1)
- DAXX (death domain associated protein)
- DCAF11 (DDB1 and CUL4 associated factor 11)
- DICER1 (dicer 1, ribonuclease III)
- DIPK2B (divergent protein kinase domain 2B)
- DNPH1 (2'-deoxynucleoside 5'-phosphate N-hydrolase 1)
- DSP (desmoplakin)
- ECEL1 (endothelin converting enzyme like 1)
- EIF5 (eukaryotic translation initiation factor 5)
- ELK4 (ETS transcription factor ELK4)
- EP400 (E1A binding protein p400)
- EPB41L1 (erythrocyte membrane protein band 4.1 like 1)
- ESR1 (estrogen receptor 1)
- FAIM (Fas apoptotic inhibitory molecule)
- FAM234B (family with sequence similarity 234 member B)
- FBXO24 (F-box protein 24)
- FKBP1A (FKBP prolyl isomerase 1A)
- GFRA3 (GDNF family receptor alpha 3)
- GPRASP3 (G protein-coupled receptor associated sorting protein family member 3)
- H2AZ1 (H2A.Z variant histone 1)
- HADHA (hydroxyacyl-CoA dehydrogenase trifunctional multienzyme complex subunit alpha)
- HAT1 (histone acetyltransferase 1)
- HIF3A (hypoxia inducible factor 3 subunit alpha)
- HMGN2 (high mobility group nucleosomal binding domain 2)
- HMGXB4 (HMG-box containing 4)
- HNRNPL (heterogeneous nuclear ribonucleoprotein L)
- HOXA11 (homeobox A11)
- HSPG2 (heparan sulfate proteoglycan 2)
- HTR3A (5-hydroxytryptamine receptor 3A)
- HUNK (hormonally up-regulated Neu-associated kinase)
- HUS1 (HUS1 checkpoint clamp component)
- IFT20 (intraflagellar transport 20)
- IGFBP1 (insulin like growth factor binding protein 1)
- IL16 (interleukin 16)
- ITGA2B (integrin subunit alpha 2b)
- ITGB5 (integrin subunit beta 5)
- JPT2 (Jupiter microtubule associated homolog 2)
- KCNJ12 (potassium inwardly rectifying channel subfamily J member 12)
- KIAA0894
- LDB3 (LIM domain binding 3)
- MAP2K2 (mitogen-activated protein kinase kinase 2)
- MATCAP2 (microtubule associated tyrosine carboxypeptidase 2)
- MRPL24 (mitochondrial ribosomal protein L24)
- MYOZ2 (myozenin 2)
- NABP1 (nucleic acid binding protein 1)
- NCR3 (natural cytotoxicity triggering receptor 3)
- NFIB (nuclear factor I B)
- NPAS1 (neuronal PAS domain protein 1)
- NPAS2 (neuronal PAS domain protein 2)
- NPR2 (natriuretic peptide receptor 2)
- NR0B1 (nuclear receptor subfamily 0 group B member 1)
- NR2F6 (nuclear receptor subfamily 2 group F member 6)
- NR3C1 (nuclear receptor subfamily 3 group C member 1)
- NRP1 (neuropilin 1)
- NUBP2 (NUBP iron-sulfur cluster assembly factor 2, cytosolic)
- NUP42 (nucleoporin 42)
- OPRM1 (opioid receptor mu 1)
- PAX4 (paired box 4)
- PDGFRA (platelet derived growth factor receptor alpha)
- PLCE1 (phospholipase C epsilon 1)
- PLSCR2 (phospholipid scramblase 2)
- PNMA2 (PNMA family member 2)
- PPAN (peter pan homolog)
- PPIG (peptidylprolyl isomerase G)
- PPP2R5D (protein phosphatase 2 regulatory subunit B'delta)
- PPP6R1 (protein phosphatase 6 regulatory subunit 1)
- PRDM5 (PR/SET domain 5)
- PRKCI (protein kinase C iota)
- PTN (pleiotrophin)
- PTPRJ (protein tyrosine phosphatase receptor type J)
- PUS7L (pseudouridine synthase 7 like)
- RAB3GAP2 (RAB3 GTPase activating non-catalytic protein subunit 2)
- RETREG2 (reticulophagy regulator family member 2)
- RFNG (RFNG O-fucosylpeptide 3-beta-N-acetylglucosaminyltransferase)
- RPL39L (ribosomal protein L39 like)
- SEC63 (SEC63 protein translocation regulator)
- SH3BP5 (SH3 domain binding protein 5)
- SLC35B1 (solute carrier family 35 member B1)
- TJP1 (tight junction protein 1)
- TMEM259 (transmembrane protein 259)
- TOR1A (torsin family 1 member A)
- TPI1 (triosephosphate isomerase 1)
- WFDC8 (WAP four-disulfide core domain 8)
- ZKSCAN4 (zinc finger with KRAB and SCAN domains 4)
- ZSCAN12 (zinc finger and SCAN domain containing 12)
- ZSCAN18 (zinc finger and SCAN domain containing 18)
- ZSCAN2 (zinc finger and SCAN domain containing 2)

Down-regulated or lower (112):
ABCG1, ABHD17A, ABI2, ACAA2, ACOX2, ACOX3, ADAMTS2, ADCY3, ADH5, AKR1C1, ALDH18A1, ALDH7A1, ALMS1, AMPD3, ANXA11, AP2S1, ASGR1, AUP1, BCAT2, BCR, BSPRY, BUB1, CACNB1, CADM4, CALM1,
CAMK2B, CCDC144A, CCDC33, CCDC40, CCL11, CCNL1, CDK9, CENPC, CEP85, CHRNA5, COASY, COBLL1, COMT, COPZ2, COQ8A, CORO1C, CPLANE1, CREM, CRYGC, CRYZ, CUL4B, DCP1A, DCTN3, DDR2, DDX19A,
DENR, DHRS7, DKK3, DMP1, DOP1A, DPM3, DRD2, EML3, ENTREP3, FMO2, GLI2, GRB10, GRIK1, HDAC6, HEG1, HFE, HMGCR, HNF4A, HOXD11, HSPB7, HSPH1, IFRD2, JADE2, KCNQ2, KRT10,
LINC01558, MAIP1, MAP1LC3B, MELK, METRN, MOCS2, MUC1, NOP14-AS1, NPEPL1, NPHP4, NUDT7, PCBD1, PDX1, PEX1, PIK3R4, PLK1, PLS1, PPARG, PPAT, PRAMEF11, PSMD2, PTK2B, PTPRK, RBM15B, RECK,
SCP2, SHB, SMIM8, TBP, TCEA2, TMEM109, TNFRSF21, TRAPPC13, UBE2J1, ZMYM2, ZNF148, ZNF586
